Organism: Homo sapiens
Source: Enrichr library LINCS L1000 Chem Pert
Set type: genes differentially expressed after treatment with a drug or compound
Resource: https://clue.io/

Up-regulated or higher (94):
E2F2, BTG1, ANXA4, CDH1, PYCARD, CTSD, GUSBP3, CYP4B1, SQSTM1, VAT1, CA12, FLRT3, DPP4, CASP7, HMOX1, TCEAL4, S100P, SCARB1, CYB5A, CDH3, ATP6V0E1, PAPSS2, MUC1, NEFH, LAMP2,
ZNF91, H2AC6, CAP2, XBP1, KRT19, PDZK1, COL11A1, FGB, SLC35A3, CARMIL1, SPON2, HMGCS1, HSPB1, QPRT, H2BC5, NEU1, CFB, SPINK1, CTSA, UCP2, PIK3C2B, PLAAT4, MSLN, SPINT1, SLC34A2,
RHOB, IDH1, RARRES1, MAN2C1, ME1, RETREG1, SLPI, TTC39A, PRSS23, DEFB1, EFNA1, SARAF, FGA, BLVRB, TSPAN12, MSMO1, CCDC6, GULP1, WIPI1, RUNX1, HSPA1A, JUP, AAMDC, YPEL5, PDZK1IP1,
CAPN1, SCNN1A, SPATA20, FGG, UGDH, TRIM29, EID1, LEF1, SEL1L3, ERBB2, LCN2, CXCL5, TPP1, FXYD2, NAT1, ASS1, CPT1A, OPTN, XIST

Down-regulated or lower (103):
- PLAUR (plasminogen activator, urokinase receptor)
- HMGB2 (high mobility group box 2)
- CDC20 (cell division cycle 20)
- HSD17B2 (hydroxysteroid 17-beta dehydrogenase 2)
- RRM2 (ribonucleotide reductase regulatory subunit M2)
- ITM2A (integral membrane protein 2A)
- DDX3Y (DEAD-box helicase 3 Y-linked)
- TBX3 (T-box transcription factor 3)
- CCL19 (C-C motif chemokine ligand 19)
- MGLL (monoglyceride lipase)
- NIBAN1 (niban apoptosis regulator 1)
- MYBPC1 (myosin binding protein C1)
- ZWINT (ZW10 interacting kinetochore protein)
- THBS1 (thrombospondin 1)
- DKK1 (dickkopf Wnt signaling pathway inhibitor 1)
- ADAMDEC1 (ADAM like decysin 1)
- PHLDA2 (pleckstrin homology like domain family A member 2)
- IL1R2 (interleukin 1 receptor type 2)
- SPRR1A (small proline rich protein 1A)
- GINS1 (GINS complex subunit 1)
- TYMS (thymidylate synthetase)
- CYP27B1 (cytochrome P450 family 27 subfamily B member 1)
- MT1F (metallothionein 1F)
- PCNA (proliferating cell nuclear antigen)
- HK2 (hexokinase 2)
- CDK1 (cyclin dependent kinase 1)
- HBEGF (heparin binding EGF like growth factor)
- DIO2 (iodothyronine deiodinase 2)
- NFIB (nuclear factor I B)
- SFRP1 (secreted frizzled related protein 1)
- ANP32E (acidic nuclear phosphoprotein 32 family member E)
- RAD21 (RAD21 cohesin complex component)
- TOP2A (DNA topoisomerase II alpha)
- GLIPR1 (GLI pathogenesis related 1)
- CLC (Charcot-Leyden crystal galectin)
- LGALS1 (galectin 1)
- CDCA4 (cell division cycle associated 4)
- DUSP6 (dual specificity phosphatase 6)
- MT1E (metallothionein 1E)
- IL1RN (interleukin 1 receptor antagonist)
- CRLF1 (cytokine receptor like factor 1)
- PMP22 (peripheral myelin protein 22)
- CXCL14 (C-X-C motif chemokine ligand 14)
- CHIC2 (cysteine rich hydrophobic domain 2)
- SOX9 (SRY-box transcription factor 9)
- FOSL1 (FOS like 1, AP-1 transcription factor subunit)
- RFC3 (replication factor C subunit 3)
- POLE2 (DNA polymerase epsilon 2, accessory subunit)
- CD83 (CD83 molecule)
- DMD (dystrophin)
- TFAP2A (transcription factor AP-2 alpha)
- SUV39H1 (SUV39H1 histone lysine methyltransferase)
- PTPRN2 (protein tyrosine phosphatase receptor type N2)
- PHLDA1 (pleckstrin homology like domain family A member 1)
- TSPAN4 (tetraspanin 4)
- KCNN4 (potassium calcium-activated channel subfamily N member 4)
- STX1A (syntaxin 1A)
- TMX1 (thioredoxin related transmembrane protein 1)
- IER3 (immediate early response 3)
- EFEMP1 (EGF-like fibulin extracellular matrix protein 1)
- PBK (PDZ binding kinase)
- CSRP1 (cysteine and glycine rich protein 1)
- SYNJ2 (synaptojanin 2)
- KIF20A (kinesin family member 20A)
- SRSF6 (serine and arginine rich splicing factor 6)
- REV3L (REV3 like, DNA directed polymerase zeta catalytic subunit)
- DLK1 (delta like non-canonical Notch ligand 1)
- HNRNPL (heterogeneous nuclear ribonucleoprotein L)
- BIRC5 (baculoviral IAP repeat containing 5)
- PLA2G7 (phospholipase A2 group VII)
- FABP5 (fatty acid binding protein 5)
- YKT6 (YKT6 vesicular SNARE protein)
- PLK1 (polo like kinase 1)
- PDGFRA (platelet derived growth factor receptor alpha)
- NT5E (5'-nucleotidase ecto)
- DNASE1L3 (deoxyribonuclease 1L3)
- SPARC (secreted protein acidic and cysteine rich)
- CSTA (cystatin A)
- PDE4B (phosphodiesterase 4B)
- RPS4Y1 (ribosomal protein S4 Y-linked 1)
- GINS2 (GINS complex subunit 2)
- EFHD2 (EF-hand domain family member D2)
- EIF5A (eukaryotic translation initiation factor 5A)
- LYZ (lysozyme)
- SERPINB2 (serpin family B member 2)
- EZH2 (enhancer of zeste 2 polycomb repressive complex 2 subunit)
- MYBL1 (MYB proto-oncogene like 1)
- NMU (neuromedin U)
- CCNA2 (cyclin A2)
- F3 (coagulation factor III, tissue factor)
- SLC16A1 (solute carrier family 16 member 1)
- MELK (maternal embryonic leucine zipper kinase)
- CADM1 (cell adhesion molecule 1)
- DUSP4 (dual specificity phosphatase 4)
- CCL2 (C-C motif chemokine ligand 2)
- NTRK2 (neurotrophic receptor tyrosine kinase 2)
- RPS6KA5 (ribosomal protein S6 kinase A5)
- TFF3 (trefoil factor 3)
- CDC42 (cell division cycle 42)
- LMO4 (LIM domain only 4)
- COL4A6 (collagen type IV alpha 6 chain)
- SLC16A3 (solute carrier family 16 member 3)
- FST (follistatin)

Set: LJP008 HCC515 24H-PD-0325901-0.37
